Set: LJP006 HCC515 24H-withaferin-a-10
Species: Homo sapiens
Database: Enrichr library LINCS L1000 Chem Pert
Set type: genes differentially expressed after treatment with a drug or compound
Resource: https://clue.io/

Up-regulated or higher (199):
RIOK3, HERPUD1, SCD, JUNB, GADD45B, PELI1, FRS2, STK26, RYBP, SMURF2, TENT5A, MCL1, COL6A2, SPRR2B, ATF3, TUFT1, DHCR7, MTSS1, SPAG9, KLF11, BPGM, SFN, DAB2, SAT1, KLHL24,
MSX1, HGF, LPXN, ABHD3, OSR2, MLLT11, BTG2, ZBTB10, UGDH, PCP4, EGR1, APOD, CDKN1A, JMJD6, ABCG2, KRT14, SDCBP, HSPA1A, RAD23B, FGF13, S100A2, GNPDA1, LSS, COTL1, YPEL5,
KCTD5, SERPINH1, DUSP2, ID2, NR4A3, H2BC8, PSAP, SQLE, MICAL2, FEM1C, DUSP5, LDLR, GPR183, ADM, FHL2, PPP1R15A, RNMT, RHOB, HTATIP2, RSRC2, SELE, HMGCS1, KRT5, CCR7, SERTAD2,
UPP1, OLFML2A, CDKN2AIP, FOS, GLS, MT1X, HBP1, CHAC1, SOS1, CCN1, KDM6B, CHMP2B, NPC1, CHMP1B, AGO3, RGS2, DNAJB4, DDIT3, RHOQ, R3HDM4, MXI1, P4HA2, CDKN1C, KRT6A, IER2,
INSIG1, FOSB, DNAJB1, HSPH1, TXNIP, ODC1, KLHL21, ACTG2, SC5D, CRISPLD2, SYNE3, CDK5R1, HSPD1, ZFP36, SERINC1, IFRD1, EMP1, EPB41L3, SERINC5, KLF2, BCL6, UCP2, CLEC3B, IER5, NMRK1,
TSC22D3, TIPARP, GEM, SH3BP5, SERPINB2, PEA15, HSPA6, MSMO1, MIR22HG, TENM1, CSRP2, PHLDA2, GADD45A, EGR3, HSP90B1, CXCL13, HSPB8, FOXO3, IDS, ISG20, PMAIP1, HECA, CYLD, ST3GAL5, JUN,
TGFA, RRAGD, RIT1, SPATS2L, HMOX1, DUSP1, ANKRD12, HBEGF, RAB29, CYP51A1, ETS1, ARID4B, ZFAND5, ZNF331, ATP6V1G1, TRIB1, GABARAPL1, FOSL1, RELB, CRYAB, CD69, GATA2, S100P, KLF4, TANK,
IDI1, NR4A1, MAOA, ARMCX3, MAP1LC3B, COL11A1, CHIC2, COL2A1, MAFF, AKAP8L, SF3B1, UBE2B, POPDC3, LCK, NEFL, RASA4, ABHD4, HLA-DQA1, MXD1, TUBB2A, UBE2H, SNAI2, CLIC4, DNAJB9

Down-regulated or lower (102):
- ABCD3 (ATP binding cassette subfamily D member 3)
- ABCE1 (ATP binding cassette subfamily E member 1)
- ADO (2-aminoethanethiol dioxygenase)
- ALB (albumin)
- ALDH1A1 (aldehyde dehydrogenase 1 family member A1)
- APOH (apolipoprotein H)
- ARHGDIB (Rho GDP dissociation inhibitor beta)
- ASB13 (ankyrin repeat and SOCS box containing 13)
- ASPM (assembly factor for spindle microtubules)
- AURKA (aurora kinase A)
- B3GNT1
- BIRC5 (baculoviral IAP repeat containing 5)
- BTBD3 (BTB domain containing 3)
- C3 (complement C3)
- CA12 (carbonic anhydrase 12)
- CCL20 (C-C motif chemokine ligand 20)
- CCNA2 (cyclin A2)
- CCNB2 (cyclin B2)
- CD24 (CD24 molecule)
- CDC20 (cell division cycle 20)
- CDK1 (cyclin dependent kinase 1)
- CENPA (centromere protein A)
- CENPF (centromere protein F)
- CHMP4A (charged multivesicular body protein 4A)
- COG2 (component of oligomeric golgi complex 2)
- CPS1 (carbamoyl-phosphate synthase 1)
- CRIP2 (cysteine rich protein 2)
- CSE1L (chromosome segregation 1 like)
- CXADR (CXADR cell adhesion molecule)
- CXCL1 (C-X-C motif chemokine ligand 1)
- CXCL2 (C-X-C motif chemokine ligand 2)
- DCAF10 (DDB1 and CUL4 associated factor 10)
- DDIT4 (DNA damage inducible transcript 4)
- DLGAP5 (DLG associated protein 5)
- EEF1E1 (eukaryotic translation elongation factor 1 epsilon 1)
- EFEMP1 (EGF-like fibulin extracellular matrix protein 1)
- EMG1 (EMG1 N1-specific pseudouridine methyltransferase)
- ESR1 (estrogen receptor 1)
- FGFR3 (fibroblast growth factor receptor 3)
- GAS1 (growth arrest specific 1)
- GEMIN4 (gem nuclear organelle associated protein 4)
- GINS1 (GINS complex subunit 1)
- GTSE1 (G2 and S-phase expressed 1)
- IER3 (immediate early response 3)
- IGFBP4 (insulin like growth factor binding protein 4)
- IMP3 (IMP U3 small nucleolar ribonucleoprotein 3)
- KEAP1 (kelch like ECH associated protein 1)
- KIF20A (kinesin family member 20A)
- KLHL9 (kelch like family member 9)
- KPNA2 (karyopherin subunit alpha 2)
- KRT15 (keratin 15)
- KRT7 (keratin 7)
- LAMB1 (laminin subunit beta 1)
- MAD2L1 (mitotic arrest deficient 2 like 1)
- MRPS2 (mitochondrial ribosomal protein S2)
- MRTFB (myocardin related transcription factor B)
- MTERF3 (mitochondrial transcription termination factor 3)
- MYH10 (myosin heavy chain 10)
- NEIL3 (nei like DNA glycosylase 3)
- NEK2 (NIMA related kinase 2)
- NNMT (nicotinamide N-methyltransferase)
- NUP85 (nucleoporin 85)
- PCNA (proliferating cell nuclear antigen)
- PDE4B (phosphodiesterase 4B)
- PLK1 (polo like kinase 1)
- PLSCR4 (phospholipid scramblase 4)
- PNMA2 (PNMA family member 2)
- PON2 (paraoxonase 2)
- PRKDC (protein kinase, DNA-activated, catalytic subunit)
- PSD3 (pleckstrin and Sec7 domain containing 3)
- PSPH (phosphoserine phosphatase)
- PSRC1 (proline and serine rich coiled-coil 1)
- RARRES1 (retinoic acid receptor responder 1)
- RIOX1 (ribosomal oxygenase 1)
- RNPS1 (RNA binding protein with serine rich domain 1)
- RRM2 (ribonucleotide reductase regulatory subunit M2)
- RRP1B (ribosomal RNA processing 1B)
- RRS1 (regulator of ribosome synthesis 1)
- S100A8 (S100 calcium binding protein A8)
- SEPHS1 (selenophosphate synthetase 1)
- SERPINA1 (serpin family A member 1)
- SERPINA3 (serpin family A member 3)
- SFRP1 (secreted frizzled related protein 1)
- SLC6A14 (solute carrier family 6 member 14)
- SOSTDC1 (sclerostin domain containing 1)
- SOX4 (SRY-box transcription factor 4)
- SPON1 (spondin 1)
- SRGN (serglycin)
- SRM (spermidine synthase)
- SUV39H1 (SUV39H1 histone lysine methyltransferase)
- TCIM (transcriptional and immune response regulator)
- TCN1 (transcobalamin 1)
- TGM2 (transglutaminase 2)
- THAP11 (THAP domain containing 11)
- TIMM9 (translocase of inner mitochondrial membrane 9)
- TMEM165 (transmembrane protein 165)
- TMT1A (thiol methyltransferase 1A)
- TOP2A (DNA topoisomerase II alpha)
- TSPAN4 (tetraspanin 4)
- TYMS (thymidylate synthetase)
- UBE2G2 (ubiquitin conjugating enzyme E2 G2)
- WNT5A (Wnt family member 5A)
